# Medroxyprogesterone acetate_AN3 CA

Organism: Homo sapiens
Source: Harmonizome dataset Tahoe Therapeutics Tahoe 100M Perturbation Atlas
Set type: drug perturbation
Association: gene-drug perturbation associations by differential expression of gene following drug perturbation
Measurement: gene expression by RNA-seq

Medroxyprogesterone acetate perturbation in AN3 CA cell line (Tahoe Therapeutics)

Increased expression (100):
MEST, EEF1G, PDE4D, MKI67, PDE10A, FN1, SCD, TNPO1, GSE1, IGF2, EEF2, HNRNPA2B1, SRRM2, PRPF8, KIF11, SPTAN1, GAPDH, TOP2A, HMGA1, HP1BP3, BNIP3, ARID1A, G2E3, EIF4EBP2, PCDH7,
PHLDA1, BUB1B, NAV2, BAZ1B, PGK1, ANXA5, SLC38A2, BUB1, SEMA6A, FGFR1, PLOD1, EXOC5, BZW1, MIS18BP1, PHF14, UBR4, MT2A, TBC1D9B, RPL13A, TGFBR1, FBXL7, KIF23, ACTG1, FRYL, PKM,
GANAB, SHPRH, CIP2A, EEF1A1, ARRDC3, RNF8, TBC1D5, EIF3L, EIF4G2, EGLN1, PTBP1, INO80, CCNL1, BRAF, CENPE, SAMD4B, HELLS, BCOR, DEPDC1B, MRPS27, TUBB, DNAJC10, CDC27, BOC, PPFIA4,
CBFB, TRA2B, PON2, CLTC, PSD3, TANC2, SMAD3, DST, EHBP1, FUS, LAMC1, ANLN, TENT4A, MYH9, SELENON, SNRNP70, PLEC, HIVEP3, ATP5F1B, NFE2L1, NPAS2, NUP153, STIP1, SPAG9, RPS2

Decreased expression (100):
- VIM (vimentin)
- PRKG1 (protein kinase cGMP-dependent 1)
- PTMA (prothymosin alpha)
- PEG10 (paternally expressed 10)
- IER3 (immediate early response 3)
- HSP90AB1 (heat shock protein 90 alpha family class B member 1)
- MGP (matrix Gla protein)
- TPK1 (thiamin pyrophosphokinase 1)
- SOX4 (SRY-box transcription factor 4)
- B3GALT1 (beta-1,3-galactosyltransferase 1)
- ZEB1 (zinc finger E-box binding homeobox 1)
- QKI (QKI, KH domain containing RNA binding)
- NPM1 (nucleophosmin 1)
- TMSB10 (thymosin beta 10)
- JMJD1C (jumonji domain containing 1C)
- HSPA5 (heat shock protein family A (Hsp70) member 5)
- RPS8 (ribosomal protein S8)
- RPS24 (ribosomal protein S24)
- TMSB4X (thymosin beta 4 X-linked)
- IGF2R (insulin like growth factor 2 receptor)
- CANX (calnexin)
- HSP90B1 (heat shock protein 90 beta family member 1)
- AFF4 (ALF transcription elongation factor 4)
- NAP1L1 (nucleosome assembly protein 1 like 1)
- FBXO11 (F-box protein 11)
- CADM2 (cell adhesion molecule 2)
- USP9X (ubiquitin specific peptidase 9 X-linked)
- RAB7A (RAB7A, member RAS oncogene family)
- P4HA1 (prolyl 4-hydroxylase subunit alpha 1)
- HMGA2 (high mobility group AT-hook 2)
- NBEA (neurobeachin)
- TTC3 (tetratricopeptide repeat domain 3)
- ARHGAP5 (Rho GTPase activating protein 5)
- RPS12 (ribosomal protein S12)
- MED13L (mediator complex subunit 13L)
- KMT2E (lysine methyltransferase 2E (inactive))
- ZMYM2 (zinc finger MYM-type containing 2)
- YBX1 (Y-box binding protein 1)
- RPL37A (ribosomal protein L37a)
- COL1A2 (collagen type I alpha 2 chain)
- NFIB (nuclear factor I B)
- IMMP2L (inner mitochondrial membrane peptidase subunit 2)
- APBB2 (amyloid beta precursor protein binding family B member 2)
- TPT1 (tumor protein, translationally-controlled 1)
- GMDS (GDP-mannose 4,6-dehydratase)
- PDIA6 (protein disulfide isomerase family A member 6)
- SIK3 (SIK family kinase 3)
- RPS3 (ribosomal protein S3)
- RPL31 (ribosomal protein L31)
- KMT2C (lysine methyltransferase 2C)
- STRBP (spermatid perinuclear RNA binding protein)
- BMPR2 (bone morphogenetic protein receptor type 2)
- RPS17 (ribosomal protein S17)
- ARL6IP1 (ARL6 interacting reticulophagy regulator 1)
- KAZN (kazrin, periplakin interacting protein)
- RPS23 (ribosomal protein S23)
- OGA (O-GlcNAcase)
- PHF3 (PHD finger protein 3)
- RPL5 (ribosomal protein L5)
- PARD3 (par-3 family cell polarity regulator)
- ZFHX3 (zinc finger homeobox 3)
- MEOX2 (mesenchyme homeobox 2)
- ACSL3 (acyl-CoA synthetase long chain family member 3)
- GPHN (gephyrin)
- ARID4B (AT-rich interaction domain 4B)
- SKP1 (S-phase kinase associated protein 1)
- SOBP (sine oculis binding protein homolog)
- ZBTB20 (zinc finger and BTB domain containing 20)
- FAM168A (family with sequence similarity 168 member A)
- FNDC3B (fibronectin type III domain containing 3B)
- TET1 (tet methylcytosine dioxygenase 1)
- TIMP1 (TIMP metallopeptidase inhibitor 1)
- EGFR (epidermal growth factor receptor)
- AP3B1 (adaptor related protein complex 3 subunit beta 1)
- RSU1 (Ras suppressor protein 1)
- ASH1L (ASH1 like histone lysine methyltransferase)
- RPS27A (ribosomal protein S27a)
- ZFP36L1 (ZFP36 like 1 zinc finger CCCH-type)
- HNRNPU (heterogeneous nuclear ribonucleoprotein U)
- FTL (ferritin light chain)
- TNRC6B (trinucleotide repeat containing adaptor 6B)
- RPS25 (ribosomal protein S25)
- RPS6 (ribosomal protein S6)
- SQSTM1 (sequestosome 1)
- COMMD10 (COMM domain containing 10)
- SHROOM3 (shroom family member 3)
- REV3L (REV3 like, DNA directed polymerase zeta catalytic subunit)
- WSB1 (WD repeat and SOCS box containing 1)
- ERBIN (erbb2 interacting protein)
- SLC25A36 (solute carrier family 25 member 36)
- SAMD4A (sterile alpha motif domain containing 4A)
- HDLBP (high density lipoprotein binding protein)
- CEP170 (centrosomal protein 170)
- TAS2R14 (taste 2 receptor member 14)
- KPNB1 (karyopherin subunit beta 1)
- ZNF292 (zinc finger protein 292)
- KANK1 (KN motif and ankyrin repeat domains 1)
- ZFAND3 (zinc finger AN1-type containing 3)
- NDRG1 (N-myc downstream regulated 1)
- EIF3A (eukaryotic translation initiation factor 3 subunit A)
